Organism: Homo sapiens
Source: Enrichr library LINCS L1000 Chem Pert
Set type: genes differentially expressed after treatment with a drug or compound
Resource: https://clue.io/

Up-regulated or higher (15):
- CFD (complement factor D)
- APOD (apolipoprotein D)
- OLFM4 (olfactomedin 4)
- MAGEA5P (MAGE family member A5, pseudogene)
- MGP (matrix Gla protein)
- MT1X (metallothionein 1X)
- MT1E (metallothionein 1E)
- DBI (diazepam binding inhibitor, acyl-CoA binding protein)
- MAGEA1 (MAGE family member A1)
- MT1F (metallothionein 1F)
- TFF1 (trefoil factor 1)
- FMO2 (flavin containing dimethylaniline monoxygenase 2)
- SRGN (serglycin)
- MAGEA3 (MAGE family member A3)
- CXCL5 (C-X-C motif chemokine ligand 5)

Down-regulated or lower (31):
FOSL1, AQP3, IER3, LSR, ALOX5, KLF10, CNN3, CCND1, RGCC, FN1, GADD45A, ITGA6, PHLDA2, SERPINB2, EFNB2, DUSP4, THBS1, SPEN, CDC42EP3, DAPK1, EPHA2, RBP1, WT1, LDLR, ME1,
RCBTB2, SPON1, MAFF, FKBP11, LIMCH1, HMGCS1

Set: LJP005 BT20 3H-dasatinib-3.33
